Organism: Homo sapiens
Source: Enrichr library LINCS L1000 Chem Pert
Set type: genes differentially expressed after treatment with a drug or compound
Resource: https://clue.io/

Up-regulated or higher (68):
TAF1D, BBIP1, ITGA2B, INVS, HSPA1L, PVALB, WASHC3, MSX1, IL22RA1, COX7C, AFF1, KHDRBS1, OLFML2B, CD47, CD164, KHDRBS2, NOS2, YIPF1, RRAGA, SNRPD3, TCF12, ZNF10, TJAP1, PSG1, AGPAT5,
NRP1, LILRB3, NRXN2, ITGA4, HNRNPA3, HMGN5, DTNA, CADM4, PPFIBP2, INF2, RADX, PTGDR, ACSF2, TCF3, PRNP, ALDH18A1, NOTCH2, SHTN1, P2RY2, YRDC, IER3IP1, ITGBL1, XK, BTF3P11, PPIA,
HAVCR1, IRX4, NPY, KCNQ2, JUN, NUP133, NPAS2, DCAF11, IQGAP1, RGS9, HUNK, DUSP6, CDC14A, GUF1, DNAJC6, LMO4, CPA2, DOCK6

Down-regulated or lower (66):
- ABCF1 (ATP binding cassette subfamily F member 1)
- ABLIM1 (actin binding LIM protein 1)
- ADCY10 (adenylate cyclase 10)
- ADM (adrenomedullin)
- AIMP2 (aminoacyl tRNA synthetase complex interacting multifunctional protein 2)
- AK2 (adenylate kinase 2)
- AKR1B1 (aldo-keto reductase family 1 member B)
- AMACR (alpha-methylacyl-CoA racemase)
- AMDHD2 (amidohydrolase domain containing 2)
- ANKRD10 (ankyrin repeat domain 10)
- APOC4 (apolipoprotein C4)
- ARHGAP25 (Rho GTPase activating protein 25)
- ARID5B (AT-rich interaction domain 5B)
- ASGR2 (asialoglycoprotein receptor 2)
- ASMT (acetylserotonin O-methyltransferase)
- ASMTL-AS1 (ASMTL antisense RNA 1)
- AURKA (aurora kinase A)
- BHLHE40 (basic helix-loop-helix family member e40)
- BNIP3L (BCL2 interacting protein 3 like)
- BTC (betacellulin)
- CALM1 (calmodulin 1)
- CAPZB (capping actin protein of muscle Z-line subunit beta)
- CARMIL1 (capping protein regulator and myosin 1 linker 1)
- CASP3 (caspase 3)
- CCN2 (cellular communication network factor 2)
- CD84 (CD84 molecule)
- CEP83 (centrosomal protein 83)
- CFLAR (CASP8 and FADD like apoptosis regulator)
- CHD3 (chromodomain helicase DNA binding protein 3)
- CHIC2 (cysteine rich hydrophobic domain 2)
- DAP (death associated protein)
- DNAJA3 (DnaJ heat shock protein family (Hsp40) member A3)
- EED (embryonic ectoderm development)
- EIF4E2 (eukaryotic translation initiation factor 4E family member 2)
- ERAP1 (endoplasmic reticulum aminopeptidase 1)
- ESS2 (ess-2 spliceosome associated protein)
- EXOC3 (exocyst complex component 3)
- FAM13A (family with sequence similarity 13 member A)
- FBXO11 (F-box protein 11)
- FDFT1 (farnesyl-diphosphate farnesyltransferase 1)
- FGA (fibrinogen alpha chain)
- FGFR2 (fibroblast growth factor receptor 2)
- FKBP4 (FKBP prolyl isomerase 4)
- FOS (Fos proto-oncogene, AP-1 transcription factor subunit)
- GBE1 (1,4-alpha-glucan branching enzyme 1)
- GNAS (GNAS complex locus)
- GZMB (granzyme B)
- HEBP1 (heme binding protein 1)
- HLA-DRA (major histocompatibility complex, class II, DR alpha)
- HLF (HLF transcription factor, PAR bZIP family member)
- HLTF (helicase like transcription factor)
- JMJD6 (jumonji domain containing 6, arginine demethylase and lysine hydroxylase)
- KLHL21 (kelch like family member 21)
- OXA1L (OXA1L mitochondrial inner membrane insertase)
- PPIL2 (peptidylprolyl isomerase like 2)
- PSMD2 (proteasome 26S subunit ubiquitin receptor, non-ATPase 2)
- PTK2B (protein tyrosine kinase 2 beta)
- PUM2 (pumilio RNA binding family member 2)
- RAC2 (Rac family small GTPase 2)
- SH3BP5 (SH3 domain binding protein 5)
- SLC25A14 (solute carrier family 25 member 14)
- SMNDC1 (survival motor neuron domain containing 1)
- STAT5B (signal transducer and activator of transcription 5B)
- TNFRSF4 (TNF receptor superfamily member 4)
- USP14 (ubiquitin specific peptidase 14)
- ZNF586 (zinc finger protein 586)

Gene list: CPC012 A549 6H-BRD-K72238567-10.0
